Organism: Homo sapiens
Source: Harmonizome dataset Sci-Plex Drug Perturbation Signatures
Set type: drug perturbation
Association: gene-drug perturbation associations by differential expression of gene following drug perturbation
Measurement: gene expression by RNA-seq

Increased expression (500):
IGFBP5, DSPP, DSCAM, TPM4, TANC2, CSDE1, EPHA4, BMP7, APBB2, PAWR, INPP4B, RPS3, GREB1, H3-3B, COL4A5, SLC38A1, YWHAZ, BPTF, MYH9, PTPRK, LPP, NR2F2, MTSS1, SRPK2, TMEM150C,
IRS1, B4GALT1, AREG, BASP1, HUWE1, HIF1A, RPS21, SEMA3C, ADNP, STC2, GPRC5A, CHD6, RAD23B, SGMS1, TRPS1, IQANK1, RPS8, MYO9A, MRPL13, SERINC5, SPTSSB, GNPTAB, PPP3CA, LOC102724023, PERP,
ITPRID2, DST, CDV3, GOLGB1, KIDINS220, GAPDH, SULF2, PDS5A, LRP1B, APPBP2, MACF1, CASK, FOXP1, CXXC5, NUCKS1, RPS6, SKA2, FZR1, RPS6KB1, UTRN, MED13, MYO5C, PROC, CLIP1, RPS4X,
HSPB1, JMJD1C, HSP90B1, CST3, ITGB4, MBNL1, SCD, NAALADL2, JAK2, BCL2, SYT1, MPP2, CELF1, VGLL4, ITGB1, SEZ6L2, HOOK2, ZMYM2, GNAS, TOP1, RPS16, THOC2, EEF2, BCL2L1, MAPK9,
THSD4, BRI3BP, SLC25A24, TFF3, UBR2, CD9, FLNA, TRIR, RPL34, TRAPPC9, SBF2, TTC3, OSBPL10, RPL6, ENO1, VPS72, RPL7A, MTREX, HNRNPC, RYBP, SMAD3, PHACTR2, ZHX2, HSF1, CRIM1,
SGCG, CLDN3, RPL4, ECE1, TFF1, PODXL, TMBIM6, PALLD, EPHA7, SP3, MMAB, PLEKHA5, GULP1, MED13L, TUFT1, FGF12, LMBR1, NBEA, STRN3, CCAR1, RAB10, PDLIM5, PPP4R3A, ZER1, RPS11,
PRRC2C, MYO9B, SNTB2, GLI3, MYL6, SCRN1, PRPF3, ANKIB1, LRP10, ZFP64, PEBP1, ATP1A4, RPS18, WDHD1, ADGRG6, SLC12A2, RSU1, TPD52, RPS15, KDM5A, DYNLL2, THBS1, RIGI, TCFL5, UBR5,
KLHL36, TLK1, RPL12, MAP4, FIGN, CALM2, RHOA, DNAJC13, MXD4, TXNIP, AHNAK, MAPKAP1, MYO5A, EHMT1, TOP6BL, ECHDC2, CDC42BPA, MAP3K2, TAPBP, GALNT6, MARCKS, PSMD6, MBTD1, TPM1, HRNR,
ZFHX3, TLE5, SHISA9, TTLL10, FAM13B, PPP1R13B, ERC2, RAB2A, XRN1, KLF3, RPS20, OSBPL8, AQR, SLC31A1, SUPT16H, DPH6, PTMA, EEF1A1, PSMB5, CPNE3, PPDPF, FUT8, RDX, LDLR, FNBP4,
CADM1, AHCY, DGKH, WIPF1, MYO1D, RPL11, LATS2, RCL1, FAM234A, RPSA, MDGA2, CLEC16A, PBX1, MAN2A1, RNF149, BABAM2, NEDD9, PTPRE, TMEM87B, HDLBP, SPATS2, RSF1, KCTD20, NIPBL, CARM1,
UBA2, CAV1, PRR11, PHACTR4, DHX9, TSPAN15, DCP1A, CMBL, SETD5, TBC1D30, ACTG1, MUC5B, HMCN1, DOCK4, POTEF, DCBLD2, LOC112694756, UBE2H, ZNF721, DUSP5, WWC2, NOCT, KDM5B, SUSD6, CCDC47,
BTG1, AK3, ELF4, TNFRSF21, MGA, PIK3C2A, LRRFIP1, NEK4, NDUFA1, PRTG, ANKRD44, MACC1, USP9X, ST3GAL1, ISG20L2, SIKE1, ATRNL1, ACAD10, ESD, PCSK2, TSPAN12, POGZ, DLG5, EEF1D, REST,
EGR1, NFE2L2, ASAP1, DNAH14, YTHDF3, IQGAP1, COBL, CMSS1, MAP3K13, MCC, SSH2, GAB2, TET3, SIDT1, TMEM131L, MYBL2, GTF2I, CANX, CTNNBL1, ORAI2, SNX4, BZW2, EZH2, NEBL, TPR,
RHBDD1, STK38, KRT80, ZNF148, CPEB2, ATP2B1, CLU, ABHD17C, FUS, FAF2, KIF14, RNF13, ETF1, EML5, ROCK2, ARID1A, YEATS2, SLC25A29, IGSF1, ZNF518A, NSD3, TCF25, RNASE7, RPS27, ATP6V1F,
TTC39C, ATP5F1B, TMEM165, NRF1, USP1, BRD3, VCL, PAN3, TAOK1, TAX1BP1, FOXN3, MTFR1, NR4A1, RPL18, LITAF, NALF1, PGR, VPS37C, TPT1, HDAC7, CREBBP, EIF3E, ZNF251, BIRC6, PPIP5K2,
FBXL17, RPL27A, FZD6, ANO6, EIF3H, UBTF, CAPNS1, LDOC1, EDA, KCTD3, METTL8, ENAH, CCDC122, COBLL1, KYNU, ZFYVE16, GTF2IRD2B, FRMD4A, SLC26A2, FERMT2, CLTC, UBE2B, SEC62, MARK3, NPC1,
GNB1, KIAA0319L, ANAPC1, SNF8, CCT7, YWHAB, LUC7L, PCDHB16, OAZ1, MRPS18B, FBXL18, RBPJ, VPS41, RAB40C, RPLP2, RAPGEF2, PPP2R2C, ARB2A, ROCK1, CDYL2, BRK1, ACIN1, MTG2, REEP5, EFHC1,
WDR45, IL13RA1, SON, DENND2C, ZNF789, CSRP1, SETDB1, PKP4, ARSD, SHTN1, SET, PAPSS2, VPS50, ADAMTS17, UBXN4, MEIS1, URGCP, LUZP1, GAREM1, PEX16, LRRC58, FAM217B, PIGG, CATSPERG, FOXO1,
CLIC4, ENDOD1, POLR2L, RPL35A, ZBTB10, ARMC9, SERINC3, OSBPL1A, USP42, NIN, GRTP1, TRIM56, BARD1, CDH18, GNG12, GALNT15, RBSN, BRF1, BCLAF1, NUAK1, ELK4, SRGAP2, CCDC159, LAMP2, BCAS1,
SCAMP1, RBM14-RBM4, PUM1, CAAP1, FRYL, FOCAD, ABI2, ATRX, DPP8, UTP20, RPL13A, LCORL, BRD2, TNRC6C, MBD4, ATP5MF, LGALS3, PTPRN2, NBPF15, RNF139, EMC2, CLSTN2, MAST4, ARHGAP29, ILKAP

Decreased expression (500):
BCAS3, SLC39A6, WWOX, MSI2, CUX1, AGR2, ESR1, ELP2, ELOF1, CTSD, GFRA1, LLGL2, NCOA3, PARD6B, PKM, PIP4K2A, ERBB4, GRHL2, DLG1, SMYD3, KRT8, EIF4G3, COX6C, KRT18, HS3ST3A1,
NRCAM, GNAQ, CNKSR3, KRT19, CTNND2, KAT6B, ATXN2, FGF13, GOLGA4, KMT2C, VDAC2, RABGAP1L, BRIP1, NCAM2, DAAM1, PSD3, EMP2, GPC6, CCDC170, BCAS4, MIS18BP1, COPE, LARGE1, KIAA1671, RPL37A,
VPS13B, TOM1L2, CSTPP1, KDM2A, RGS6, HSP90AA1, RABEP1, RPS24, CCND1, FANCI, NHERF1, PTGES2, TUBB, PDSS2, FHIT, DTNA, CELSR1, TMSB10, SRGAP1, RALY, BSG, TRIM33, FANCD2, IFI6, PDE8A,
RFX7, MALRD1, WASHC5, EEIG1, UGDH, MAP7, BRAF, SERPINA2, ATP1B3, TPX2, NOS1AP, ZSWIM6, SUPT4H1, CHLSN, ARPC2, TMTC2, ABHD2, COX8A, TAF3, ANKRD11, CPA6, RAD51B, MLPH, ASPM, MAPK6,
TMED8, KAZN, MANBA, GPHN, MAP4K3, EHBP1, DHTKD1, HID1, PRKCA, CDCA4, MPP7, PPM1E, ANKLE2, ABI1, RAPGEF1, UBL3, LRIF1, RUFY1, CBL, HM13, ADARB1, IDI1, HNRNPF, KATNBL1, ADCY9,
TMEM192, PHF14, ERI3, NFE2L1, DIP2B, GDI2, ABHD12, NRIP1, MCM7, TMPRSS4, SSR4, EIF4B, GNGT1, RPS19, FKBP3, ZC3H14, VTA1, RC3H2, GREB1L, HS6ST3, MUC16, SCMH1, ATP2A2, IFI27, PREX1,
DENND4C, NUP210, NCAPD2, PLK2, ANKS1B, SLC9A1, CAPZA1, MYBL1, TSEN2, PDE7A, GLYR1, PRLR, PARN, SMURF1, BAG3, TLN2, STARD10, STRBP, EIF2AK2, MKI67, IGFBP4, SLC27A4, DENND1B, NACC1, SPTBN1,
UBC, COG5, PTPN11, PACS1, DCTN4, ASXL2, WDR59, STRN, ZNF277, EIF3B, WAPL, ZNF3, URI1, MAGI3, PTPN4, SLC6A4, TMED3, CENPB, HSPH1, CLDN7, DOCK1, PRKAR1B, TNPO2, TAOK3, TBC1D1,
SETD1B, FDPS, DYNC1H1, PPP1R10, YTHDC1, DCDC2, MECOM, SAMTOR, RPL35, ASCC3, RNF216, RMND5B, CLTA, KCNK6, GID8, PRC1, SLC25A21, LRBA, SPAG9, CEP95, PPP4R1, POLA2, EPS15, COPS3, RAB21,
PCDH7, SPATA7, JARID2, PRKD2, TELO2, ARHGAP11B, ATP6AP1, CIAO1, DHX40, TUFM, WAC, ANP32B, CYFIP1, ATP5F1E, AP4E1, PLXDC2, ENOSF1, COX5A, SHROOM2, RAD51C, APP, CRK, QSOX1, MFHAS1, ARIH1,
AP2S1, MCM10, ZNRF1, RCOR1, TEAD1, PDE6D, GPATCH8, LDLRAD3, SUPT20H, DSG2, SEC16A, EXOC6B, KPNB1, IRF2BPL, AGPAT2, ELF2, DDX46, CSE1L, TULP4, ACLY, KIF5B, EIF2S1, CTCF, RNASE12, RPL7,
SLC38A9, SNRNP70, PICALM, TMCC1, FLNB, SHANK2, AMMECR1, LAMP1, PHF19, AP1G1, RBBP8, TASOR2, PRPF6, HIBCH, ATAD1, EXOC2, SLC44A2, UBA6, TAF15, DPY19L4, TMEM167A, CYBA, EDF1, AMZ1, ZFYVE28,
PLCB4, DIAPH3, ICA1, STK39, UBXN7, R3HDM1, SNW1, MECP2, ZFAND3, ATRN, SIPA1L3, SCARB1, HECTD1, ICMT, ATXN1, MACROD2, CARMIL1, WSB1, UBE2G1, CCDC57, ATAD2, ATG14, TUBGCP2, IRAK1, PCNT,
FOXK2, PRKCE, RPRD2, N4BP2L2, SYTL4, CUL5, DCAF7, TRIP11, SLX4IP, CALR, YBX1, NELFB, NRP1, PKMYT1, CLSPN, MKLN1, TAF7, SERPINA3, SLC3A2, INPP5A, MYO6, DDX10, CFAP44, TFRC, ABCC10,
TSPAN14, HACD2, STAT6, RPN2, TMEM214, RPS29, VSIG10, LDLRAD4, SCN8A, GOLGA2, ZBTB1, INO80, ADPGK, SIRT2, B2M, RPL41, TCF7L2, NOL11, VPS53, IGSF3, TOR1AIP1, TMLHE, DROSHA, CRTC3, AK1,
GPR107, CRIP2, EIF2AK1, TRIM66, SNRPD3, DOCK7, UBE2Z, SSH3, ARID4B, MYH14, ITPKC, NIPAL2, LNPEP, EVI5, UBE2D3, COPB1, BRCA1, ANXA7, UNK, MAP2K5, FBXO42, RAB11FIP3, DDX3X, GTF3C1, ECT2,
RAB7A, RBM4B, ZNF106, SKIC3, UPF1, UBE2K, ANKRD50, FRMD3, C2CD5, HMGB1, TMEM184B, RNASE1, AMFR, RBM39, CAMTA1, KIF18B, LY6E, YBX3, SLC52A2, TARS1, FPGS, CDK4, RPN1, COPS6, NECAB1,
NEDD8, CCDC7, DDOST, NCOA2, TRA2A, ZMYND8, SNX27, TRMT112, KAT6A, PIK3CB, NELFA, RCC1L, HAUS1, FAM120B, SF1, RTN4RL1, TOGARAM1, HECW2, IGBP1, CHPT1, SLC71A2, TMPO, INTS12, LATS1, POLE2,
WDR81, FASN, SEC11A, RRP12, SHARPIN, SF3B3, SACK1H, FRMD5, SLC35D4, DNAJC5, FXR1, UNC13B, DYNLL1, RNF115, RAB25, TPST1, ABTB2, XPOT, NUP62, CAPZA2, SPIRE1, ADCY8, IPO9, GEN1, TRIM65,
CRLF3, FBXW11, PSMD14, PPP2R5E, FAU, CYREN, MCMBP, VHL, REPS1, BCR, SASH1, ATP6V0E1, NBPF12, TMF1, ALG12, ZMPSTE24, TMEM184A, GON4L, KDM3B, PRPSAP1, YAP1, ITM2B, GSK3B, ZNF100, CNIH4

Gene set: MCF7_NVP-BSK805 2HCl_10nM_24h
NVP-BSK805 2HCl 10nM perturbation in MCF7 cell line at 24h timepoint (Sci-Plex)
